Organism: Homo sapiens
Source: Harmonizome dataset DeepCoverMOA Drug Mechanisms of Action
Set type: drug perturbation
Association: gene-small molecule associations by differential expression of gene following small molecule perturbation
Measurement: protein expression by mass spectrometry

High expression (100):
- CELSR3 (cadherin EGF LAG seven-pass G-type receptor 3)
- NAT9 (N-acetyltransferase 9)
- ZNF518B (zinc finger protein 518B)
- PCLO (piccolo presynaptic cytomatrix protein)
- KDELR2 (KDEL endoplasmic reticulum protein retention receptor 2)
- TNIP2 (TNFAIP3 interacting protein 2)
- PEX5 (peroxisomal biogenesis factor 5)
- TFCP2L1 (transcription factor CP2 like 1)
- AAMDC (adipogenesis associated Mth938 domain containing)
- BLOC1S3 (biogenesis of lysosomal organelles complex 1 subunit 3)
- ZNF646 (zinc finger protein 646)
- TOMM7 (translocase of outer mitochondrial membrane 7)
- NENF (neudesin neurotrophic factor)
- PPM1H (protein phosphatase, Mg2+/Mn2+ dependent 1H)
- MLH3 (mutL homolog 3)
- RWDD1 (RWD domain containing 1)
- SATB2 (SATB homeobox 2)
- ZNF485 (zinc finger protein 485)
- ZXDB (zinc finger X-linked duplicated B)
- TMEM222 (transmembrane protein 222)
- ATG4C (autophagy related 4C cysteine peptidase)
- PTMA (prothymosin alpha)
- PLEKHG2 (pleckstrin homology and RhoGEF domain containing G2)
- PPTC7 (protein phosphatase targeting COQ7)
- PML (PML nuclear body scaffold)
- JAG2 (jagged canonical Notch ligand 2)
- CCNDBP1 (cyclin D1 binding protein 1)
- FAM171A1 (family with sequence similarity 171 member A1)
- CD320 (CD320 molecule)
- FUBP1 (far upstream element binding protein 1)
- ZNF362 (zinc finger protein 362)
- PTMS (parathymosin)
- LYSMD3 (LysM domain containing 3)
- F10 (coagulation factor X)
- ZFTA (zinc finger translocation associated)
- LMF1 (lipase maturation factor 1)
- FOXD2 (forkhead box D2)
- ZNF428 (zinc finger protein 428)
- E2F2 (E2F transcription factor 2)
- GFOD2 (Gfo/Idh/MocA-like oxidoreductase domain containing 2)
- MDM4 (MDM4 regulator of p53)
- TCP11L1 (t-complex 11 like 1)
- PNPO (pyridoxamine 5'-phosphate oxidase)
- CNTNAP1 (contactin associated protein 1)
- MDK (midkine)
- MKS1 (MKS transition zone complex subunit 1)
- PIGW (phosphatidylinositol glycan anchor biosynthesis class W)
- ADGRG6 (adhesion G protein-coupled receptor G6)
- E2F4 (E2F transcription factor 4)
- PIMREG (PICALM interacting mitotic regulator)
- MALSU1 (mitochondrial assembly of ribosomal large subunit 1)
- TTC1 (tetratricopeptide repeat domain 1)
- NASP (nuclear autoantigenic sperm protein)
- REEP1 (receptor accessory protein 1)
- KLHL21 (kelch like family member 21)
- FGB (fibrinogen beta chain)
- RASSF2 (Ras association domain family member 2)
- SPATA13 (spermatogenesis associated 13)
- NAT1 (N-acetyltransferase 1)
- RNF115 (ring finger protein 115)
- RABEP1 (rabaptin, RAB GTPase binding effector protein 1)
- BAG3 (BAG cochaperone 3)
- ARL2BP (ARF like GTPase 2 binding protein)
- ATP6V1E2 (ATPase H+ transporting V1 subunit E2)
- ALG14 (ALG14 UDP-N-acetylglucosaminyltransferase subunit)
- ZC3HAV1 (zinc finger CCCH-type containing, antiviral 1)
- CDR2 (cerebellar degeneration related protein 2)
- RCN2 (reticulocalbin 2)
- SLC25A21 (solute carrier family 25 member 21)
- TNNC2 (troponin C2, fast skeletal type)
- CALU (calumenin)
- SYAP1 (synapse associated protein 1)
- CMIP (c-Maf inducing protein)
- ARMC7 (armadillo repeat containing 7)
- STX1A (syntaxin 1A)
- GINS4 (GINS complex subunit 4)
- LCORL (ligand dependent nuclear receptor corepressor like)
- STARD4 (StAR related lipid transfer domain containing 4)
- TSR2 (TSR2 ribosome maturation factor)
- ASF1B (anti-silencing function 1B histone chaperone)
- UBE2B (ubiquitin conjugating enzyme E2 B)
- ADAM22 (ADAM metallopeptidase domain 22)
- GTSF1 (gametocyte specific factor 1)
- EEF1B2 (eukaryotic translation elongation factor 1 beta 2)
- TNFRSF21 (TNF receptor superfamily member 21)
- NET1 (neuroepithelial cell transforming 1)
- SUMO2 (small ubiquitin like modifier 2)
- FNTA (farnesyltransferase, CAAX box, subunit alpha)
- MTERF1 (mitochondrial transcription termination factor 1)
- FSIP2 (fibrous sheath interacting protein 2)
- WTAP (WT1 associated protein)
- CD2BP2 (CD2 cytoplasmic tail binding protein 2)
- EMC10 (ER membrane protein complex subunit 10)
- AKT1S1 (AKT1 substrate 1)
- CFAP47 (cilia and flagella associated protein 47)
- FBXO42 (F-box protein 42)
- COBLL1 (cordon-bleu WH2 repeat protein like 1)
- CUEDC2 (CUE domain containing 2)
- FEZ2 (fasciculation and elongation protein zeta 2)
- ENTR1 (endosome associated trafficking regulator 1)

Low expression (100):
MLXIPL, ZNF600, SLC27A3, CSRNP2, APOBEC3F, ESPN, SH2D5, CDKN1A, PDGFA, GTF3A, DGCR2, TMEM184A, KRT222, PCGF5, CBX7, SLC25A28, MCF2L, OASL, RPP25, DHRS1, RPP21, ZNF189, FRK, SMARCC2, PPARD,
NEB, FABP6, COL1A1, LSM5, SARDH, MAPKBP1, DENND4A, UBXN8, TNFRSF1A, HECW2, ZNF250, ISL2, GRK5, BCL6, HSP90AA4P, TECPR1, BMAL1, ZNF543, ACTN3, ST3GAL1, PROS1, HBA1, ZFP90, ZMYM6, ZNF146,
DNAH8, GDF15, LEPROTL1, ABCD4, MTF1, PHLPP1, EXTL2, BTBD3, SYNE3, ZNF608, TSC22D2, FBXL8, CCND3, GKAP1, GVINP1, SEMA3C, ADAMTS7, LPIN1, GMCL2, IER3IP1, DGKH, EEF1A1, IGSF8, CYP24A1, ABCC3,
BHLHE40, NDUFA11, LTBP3, ITPKB, ZKSCAN2, ATAT1, COQ10B, ABLIM3, PPP1R16A, ACTR1B, APPBP2, FUT1, TK2, ADGRE2, PLEKHG6, LMO4, GORAB, NEU1, CAMTA1, F2R, HAPLN3, APOE, DGKQ, PCMTD1, CCDC102A

Gene set: Terazosin
A piperazine that has formula C19H25N5O4. (Chemical Entities of Biological Interest Ontology, CHEBI_9445)
Link: https://pubchem.ncbi.nlm.nih.gov/compound/5401
